CPC006 SW948 6H-temsirolimus [ci779]-10.0
Homo sapiens, Enrichr library LINCS L1000 Chem Pert

Set type: genes differentially expressed after treatment with a drug or compound
Resource: https://clue.io/

Up-regulated or higher (59):
AASS ADRA2A ALG12 ANXA2P1 ARHGAP19 ARHGAP22 CBLL1 CEP97 CLCNKB CSK CTTN DECR2 DLD FN1 GJD2 GNAT1 GNG5 HCCS HUNK HUS1 IL12A IL17RC INF2 ING1 INHBE
KBTBD2 KCNA2 KDM4A KRT31 MAP2K2 MEIS3P1 MT1G MTMR7 MVB12B NBR1 NCR3 NPRL3 NRXN2 NTRK2 OR10J1 ORC1 P2RY14 P2RY2 PDE4DIP PEBP1 PLIN3 PLPBP PPFIBP2 PPIA PRAF2
PRNP PTK2B RTN3 SNHG20 SNX7 SOS2 SYNRG TAPBPL TCEAL4

Down-regulated or lower (49):
- AAK1 (AP2 associated kinase 1)
- ACTC1 (actin alpha cardiac muscle 1)
- ACTG1 (actin gamma 1)
- AHNAK (AHNAK nucleoprotein)
- ALDH18A1 (aldehyde dehydrogenase 18 family member A1)
- AQP1 (aquaporin 1 (Colton blood group))
- BLOC1S1 (biogenesis of lysosomal organelles complex 1 subunit 1)
- BMP1 (bone morphogenetic protein 1)
- BMP2K (BMP2 inducible kinase)
- C10orf95 (chromosome 10 open reading frame 95)
- CA12 (carbonic anhydrase 12)
- CDC42 (cell division cycle 42)
- CHI3L1 (chitinase 3 like 1)
- CIB2 (calcium and integrin binding family member 2)
- CLNS1A (chloride nucleotide-sensitive channel 1A)
- CMPK1 (cytidine/uridine monophosphate kinase 1)
- CPNE3 (copine 3)
- DCAF13 (DDB1 and CUL4 associated factor 13)
- DHDDS (dehydrodolichyl diphosphate synthase subunit)
- DIAPH1 (diaphanous related formin 1)
- DICER1 (dicer 1, ribonuclease III)
- DKFZP547G183
- DSG2 (desmoglein 2)
- EHD1 (EH domain containing 1)
- ERBB3 (erb-b2 receptor tyrosine kinase 3)
- ERC2 (ELKS/RAB6-interacting/CAST family member 2)
- FBN1 (fibrillin 1)
- GDI2 (GDP dissociation inhibitor 2)
- GPR31 (G protein-coupled receptor 31)
- GSTZ1 (glutathione S-transferase zeta 1)
- HNF4A (hepatocyte nuclear factor 4 alpha)
- HNRNPL (heterogeneous nuclear ribonucleoprotein L)
- KLHL21 (kelch like family member 21)
- NAXD (NAD(P)HX dehydratase)
- NUDT21 (nudix hydrolase 21)
- PLXNA1 (plexin A1)
- PLXND1 (plexin D1)
- PRKACA (protein kinase cAMP-activated catalytic subunit alpha)
- RFPL2 (ret finger protein like 2)
- RGS5 (regulator of G protein signaling 5)
- RXYLT1 (ribitol xylosyltransferase 1)
- SEC22B (SEC22 homolog B, vesicle trafficking protein)
- SEC61A2 (SEC61 translocon subunit alpha 2)
- SIKE1 (suppressor of IKBKE 1)
- SLC22A1 (solute carrier family 22 member 1)
- SLC3A2 (solute carrier family 3 member 2)
- SSTR3 (somatostatin receptor 3)
- TJP1 (tight junction protein 1)
- USP22 (ubiquitin specific peptidase 22)
